curcumin 969516 human GSE10896 sample 3407
Homo sapiens, Enrichr library Drug Perturbations from GEO

Study: GSE10896
Set type: genes differentially expressed after treatment with a drug or compound
Resource: http://www.ncbi.nlm.nih.gov/geo/

Up-regulated or higher (270):
ACTB, ALAS1, ALDOA, ANXA1, ANXA2, ANXA5, ARCN1, ARPC1A, ARPC1B, ARPC2, ARPC3, ATF3, ATF4, ATP5F1B, ATP5MC3, ATP6V0B, ATP6V0D1, ATP6V1F, ATP6V1G1, B2M, BCL2A1, BST2, C19orf53, C6orf62, CALM2,
CCL2, CCL20, CCL3, CCL4, CCL7, CCL8, CCNDBP1, CCT3, CCT4, CD83, CDC42SE1, CEBPB, CHCHD2, CIAO2B, CKS2, CLIC1, CNBP, COPE, COX5B, COX6C, COX7B, COXFA4, CTSB, CXCL2, CXCL3,
CXCL8, CXCR4, CYTOR, DBI, DDX1, DEDD2, DNAJA1, DNAJB1, DNAJB9, DPM1, DSTN, DUSP1, DUSP5, EDF1, EEF1B2, EEF1G, EEF2, EGR1, EGR2, EIF1, EIF3I, EIF4A3, EIF5, EIF5A, EIF6,
ENO1, EPB41L4A-AS1, ERH, FABP5, FAU, FBXO30, FCER1G, GABARAPL2, GADD45A, GAPDH, GAS5, GLO1, GLRX, GLUL, GPI, GPX1, GPX4, GSTO1, H2AC19, H2AZ1, H2BC12L, H3-3B, HCAR3, HERPUD1, HLA-A,
HLA-B, HLA-C, HLA-J, HMOX1, HSP90AB1, HSPA1A, HSPA1B, HSPA8, HSPB1, HSPE1, HSPH1, IER2, IER3, IFI6, IL1B, ILF2, ISG15, JUN, LAPTM5, LCP1, LGALS1, LOC100510649, LPXN, LSM7, MAP1LC3B,
MAPK6, MCEMP1, MIR1244-3, MIR22HG, MMP1, MMP9, MRFAP1, MRPL14, MRPL18, MRPL33, MRPS6, MYDGF, MYL12A, MYL12B, MYL6, NACA, NACA4P, NCF2, NDUFB11, NDUFB9, NDUFS5, NFKBIA, NFKBIE, NFKBIZ, NME1,
NME1-NME2, NOP10, NORAD, NPC2, NQO1, OAZ1, ODC1, OSER1, OSTC, PARK7, PFN1, PGD, PGK1, PHB2, PKM, PLAUR, PLIN2, PPIB, PPIF, PPP1R15A, PPP4C, PRDX1, PSMA7, PSMB3, PSMC1,
PSMD8, PUF60, RACK1, RAN, RBX1, RGCC, RGS2, RHOA, RPL13A, RPL13AP6, RPL15, RPL18AP3, RPL29, RPL31, RPL32, RPL35, RPL36, RPL4, RPL6, RPL8, RPL9, RPLP0P6, RPS18, RPS3, RPS6,
RPS7, RPS8, RPS9, RPSA, RSL24D1, S100A4, S100P, SBDS, SEC31B, SEC61B, SEC61G, SELENOK, SELENOS, SELENOT, SF3B5, SGK1, SHLD2, SLBP, SLC25A5, SLC25A6, SLC3A2, SNHG1, SNHG29, SNHG6, SNHG8,
SNRPB, SNRPC, SNRPD2, SNRPD3, SOD1, SRP14, SRP19, SRXN1, SSR2, SSR4, TAGLN2, TCP1, TDO2, TDP2, THBD, TIMP1, TIPARP, TM4SF1, TMBIM6, TMSB10, TMSB4X, TNF, TPSAB1, TPSB2, TRIB3,
TRIM16, TRPM4, TUBA1B, TUBA1C, TXN, TXNL1, UBC, UBL5, UQCR10, UQCRC1, UQCRFS1, UQCRH, UQCRQ, UXT, VIM, XAGE1B, YBX1, YWHAZ, ZFAND2A, ZFAS1

Down-regulated or lower (330):
A2M, ABRACL, ACAT2, ADAM10, ADAR, AHRR, AIDA, ANPEP, ANXA11, AP1S2, AQP9, ARF3, ARHGDIB, ARL6IP1, ARL6IP5, ARLN, ASAP1, ATP5F1E, ATP6AP1, ATP6V0C, ATP6V0D2, B3GNT2, BASP1, BATF2, BCAP31,
BEX1, BIRC2, BLCAP, BTF3, C5AR1, CALM1, CCL1, CCNA1, CCR1, CD14, CD163, CD69, CD93, CDC42EP3, CDK2AP1, CERS2, CFL1, CHSY1, CLEC5A, CMPK2, COL22A1, COX5A, CPOX, CREG1, CS,
CSDE1, CSF2RB, CSK, CST7, CSTA, CTSD, CTSH, CTSS, CUTA, CXCL11, CXCL6, CYBB, DCAF6, DDOST, DDX17, DDX3X, DEK, DHCR24, DMXL2, DTX3L, DUSP6, DYSF, EFR3A, EIF2AK2, EIF3L,
EMP3, ENC1, EVI2B, F8A1, FBL, FCGR2B, FFAR2, FGR, FN1, FNIP2, FTH1, FTH1P5, FXYD5, GABARAP, GBP1, GCH1, GDI1, GLA, GNG10, GNS, GPR183, GPR82, GRN, GTF2B, GTF3C6,
GYG1, HCST, HERC5, HIF1A, HK2, HMGB1, HMGN1, HNRNPH1, HSD17B11, HSP90B1, ID2, IDH1, IFI16, IFI27, IFI30, IFI44L, IFIH1, IFIT1, IFIT2, IFIT3, IFITM1, IFITM2, IGF2R, IL10RA, IL6,
IL7R, INHBA, INSIG1, IQGAP1, IRF2BPL, ISG20, ITGA5, ITGB2, ITM2B, ITPRIP, JARID2, LACTB, LAIR1, LAMP2, LAP3, LASP1, LEPROT, LOC100507328, LOC728825, LY6E, LY96, LYN, LYSMD2, MAD2L1BP, MAFB,
MERTK, METRNL, METTL9, MFSD1, MGAT1, MGST3, MLKL, MMP10, MMP12, MMP3, MMP7, MMP8, MNDA, MORF4, MRPS24, MS4A4A, MSMO1, MT-CO2, MT-ND2, MT-ND3, MT-ND4, MT2A, MX2, MYADM, MYD88,
NBPF10, NCF1, NCF1C, NCOA4, NIBAN1, NOTCH2, NPC1, NPM1, NPTN, NR3C1, NT5C3A, OAS1, OAS3, OASL, OLIG1, OLR1, PABPC1, PABPC3, PARP12, PARP4, PCBP1, PHACTR4, PHC2, PHF11, PIK3AP1,
PILRA, PLAU, PLEK, PLEKHO2, PLOD3, PNP, PNPT1, POLR2G, POM121C, POMP, PPBP, PPP1CB, PPP1R18, PRELID1, PRG2, PRNP, PSMB9, PSME2, PTDSS1, PTPN12, PTPRC, PTPRO, RAB31, RAB8B, RAC1,
RBMS1, RCC2, RDH11, RGS16, RIGI, RIN2, RNASEK, RNF11, RNF13, RNF149, RPL10A, RPL11, RPL12, RPL19, RPL21, RPL22, RPL23A, RPL24, RPL30, RPL34, RPL36A, RPL37A, RPL39, RPL7L1, RPN2,
RPS13, RPS14P3, RPS17, RPS2, RPS20, RPS4X, RSAD2, RSRP1, RTN4, RYBP, S100A11, S100A8, SAMD9, SCARB2, SCG5, SCP2, SEM1, SERP1, SH3BGRL, SH3KBP1, SIRPA, SLA, SLAMF8, SLC17A5, SLC1A4,
SLC2A3, SLC7A7, SMAD7, SMAP1, SMS, SNHG16, SP110, SPCS1, SPPL2A, SQLE, STAG2, STARD4, STAT1, STAU1, SUSD6, TALDO1, TAP1, TBK1, TDRD7, TFEC, TFRC, TGOLN2, THEMIS2, TLNRD1, TM9SF2,
TMA7, TMEM123, TMEM258, TNFAIP6, TNFRSF1B, TNFSF10, TNFSF13B, TOMM6, TOP1, TOR1B, TRIM21, TRIM22, TRIM38, TRIP12, TTC19, TXNDC12, TXNIP, TYROBP, UBE2Z, UBP1, USP18, VAT1, VDAC2, VSIG4, YWHAB,
YWHAG, ZC3HAV1, ZNF281, ZNFX1, ZYX
